Organism: Homo sapiens
Source: Harmonizome dataset LINCS L1000 CMAP CRISPR Knockout Consensus Signatures
Set type: gene perturbation
Association: gene-gene associations by differential expression of gene A following perturbation of gene B
Measurement: gene expression by L1000 assay

Increased expression (250):
CHAC1 CD69 CXCL13 DNAJA3 CLEC2B ASS1 GCH1 CXCL10 IFITM3 GBP1 ORM1 AZGP1 CD55 CHIC2 FGG CFB HSPA1A CCL8 STK26 APOB PRKAR2B RARRES2 CXCL11 HSPB1 WT1
CITED2 ATF3 GZMA MOSPD1 CD40 ASNS ALB STC2 CASP7 H1-0 PRKCB IDO1 SIRT3 PARP12 TGFB1 SNAP23 ARNT2 GIMAP6 ENPP1 PPP1R15A ASPN PEG10 SLC5A6 NPY1R C1QA
LUM NUPR1 IFITM2 TMEM135 CTH RIPOR2 CD19 LAPTM4B POLR2D LY96 PRSS23 IFITM1 FRZB IFI27 GADD45A CCL4 RSAD2 DCN SAMSN1 CRISP3 GMPR INPP4B LRRC15 OSBPL8 ALG6
PLIN2 ATP9A NPY CHI3L1 VAMP5 TSPAN13 LGALS8 GIMAP4 FGA COL11A1 CLDN7 AGT ALOX5 MICAL2 SERPINH1 SST APOA1 CD52 RND3 ISG20 WTAP S100P IFRD1 CTSA PCP4
C11orf58 NFE2 GULP1 TPP1 ARPP19 RNPS1 G0S2 PALM BMP4 C1QB ADGRG2 RASGRP1 PLAAT4 MAGEA3 TIPARP FOXO1 INHBA RAB8A NR1H3 PXDC1 DCK CCL20 MT2A RRAGC SERPINB1
PRSS8 ABAT SAV1 HBD COL2A1 YIPF6 KCNS3 GPRC5A BMP2K GPNMB CCN2 PSTPIP2 GEM PSMF1 NPTN TMEM158 SERPINB9 LIMS1 PPBP SMCO4 LYPD1 SOD2 RHOB MDK TMEM126B
ITGAM TNFSF4 RARA APOC3 DDX60 ARHGEF6 ARAP2 RALA HP RAB13 STK32B ATP6V1C1 BMP2 PPP1R1A WSB1 CD79B IL1RN GLRX2 ICAM2 GNPTAB H1-2 DDIT3 MOB4 APOBEC3G PDCD10
TNNT1 TMEM176B EFNA1 ASXL2 OASL NDUFS4 TPST2 EIF1B ATP6V1E1 SNRPB2 ZHX2 NCAM1 FGFR2 HTR2B SRD5A1 PENK TIMP1 EDN1 CSRNP2 GALNT1 CD36 ATP6V0E1 SRPK2 AIM2 WASL
ECM1 SMCHD1 UXS1 IGLL1 PLA1A LEF1 PTPN22 CEP15 IFIT2 CST7 MMP9 UXT TEX10 KLF9 MB YPEL5 SARS1 ATG101 ARG2 HERC5 BST2 STAB1 SERPINB2 AKAP9 TDO2
POLR3K GABRP CTBS GNG10 ARPP21 SERPINB8 DDA1 TSG101 ABHD3 APOBEC3A EGFL7 LYRM4 SNAP29 TBC1D9 YME1L1 SDCBP IFI35 NOX4 DNAJB1 VRK2 CLDND1 BSG CD72 VTN SLC25A24

Decreased expression (250):
HERPUD1, SPRED2, XPO7, AKR1C3, BHLHE41, LRP4, TNC, MAP7, MARCKS, SCD, PNMA8A, CXCL5, IPO13, SEMA3C, TGFBI, SFRP1, ZNF395, PER2, MYH11, SPARC, GPX2, AKR1C1, SRPX, SORL1, SPRY2,
FGFR3, NRCAM, SDC1, NPEPL1, IRF4, LIMCH1, WWTR1, TMEM255A, KCNJ15, FCGBP, PLAT, SLC12A2, OLFM4, PBK, SHCBP1, HBB, TUBB2A, CXCL12, HK1, TP63, PLK1, STC1, LEFTY1, VCAN, GSTP1,
ADAMTS1, COQ8A, FABP7, DIRAS3, PTCH1, POPDC3, NCOR2, TXN, DMD, UCHL1, VIM, LGALS1, SERPINE2, PDZRN3, ARHGEF40, MAOA, SLC25A37, AQP3, MPDZ, FGFBP1, LAMB1, EDN3, TRIM9, MYCL, VCP,
ITGB4, ABCC3, ASRGL1, CTSZ, ATP2A2, CDH2, TRIM29, RBBP4, SRC, DACH1, MMP3, SEL1L3, IGFBP6, CTSH, KLF5, PUF60, CSGALNACT1, FJX1, ADCY1, PDGFD, MBOAT7, MAB21L2, SMC1A, TNS3, ID1,
SLC4A4, FBN2, PRPF4, HIP1, S100A11, CD302, AGPAT5, RPS6KA1, TYRP1, GUCY2C, CEBPA, HMGCS1, PLCE1, LIG1, SYNM, DDR2, MDFIC, TRIP13, CD320, ADO, JPT2, KCNN4, FERMT1, COL7A1, MGLL,
DHCR24, FGF1, LPXN, NCAPG2, AKR1C2, ALAD, HSD17B4, HNRNPA0, SLC6A15, CRYBG1, SLC47A1, TNFRSF10B, WNT5A, RAMP3, FBP1, LY6D, IMPDH2, NELL1, FOXN3, NCALD, APOLD1, GATM, BMP7, RRS1, MATN2,
SPRY4, P4HB, MFHAS1, KRT7, MKI67, BTG2, DPYSL3, TBX3, CNIH3, SVIL, TUBB4B, UBXN7, FRAT2, DDX21, TNFRSF17, LAMC2, DYNC1H1, PBX3, PROM1, FDPS, EEF1D, GAS6, NFASC, ALDOA, KIF23,
TXLNA, RARRES1, CCNB1, TNFAIP3, PDK4, BAX, RASA4, NETO2, TOB1, PCDH9, SNX1, MAP2K6, EPRS1, GRIA2, GPM6B, EIF3I, TADA2A, VCL, PTPRD, FAM13A, ARHGAP32, NDRG1, TACC1, EDEM1, C8orf33,
SLC23A2, CRIP1, HLA-DQA1, CRH, INAVA, MLXIP, SATB2, PAMR1, HELLS, PI3, MUC4, LTBP2, TFF1, LAMA3, NFIB, CHST7, ZFP36L2, SLIT2, FAM168A, VWA8, NPRL2, GLTP, EXPH5, LGR5, KIF13B,
BICC1, CNR1, S100A2, ADAT1, OXA1L, TPM2, KLHDC8A, PADI2, ADGRL2, RPS6KA2, TGFBR3, DZIP1, ATP1A2, THBD, COL21A1, ECT2, GET1, DLG5, CXCL6, ZNF185, PRKD1, IDH2, POLA1, AKR1B10, GPM6A

Gene set: AXIN2
axin 2. The Axin-related protein, Axin2, presumably plays an important role in the regulation of the stability of beta-catenin in the Wnt signaling pathway, like its rodent homologs, mouse conductin/rat axil. In mouse, conductin organizes a multiprotein complex of APC (adenomatous polyposis of the colon), beta-catenin, glycogen synthase kinase 3-beta, and conductin, which leads to the degradation of beta-catenin. Apparently, the deregulation of beta-catenin is an important event in the genesis of a number of malignancies. The AXIN2 gene has been mapped to 17q23-q24, a region that shows frequent loss of heterozygosity in breast cancer, neuroblastoma, and other tumors. Mutations in this gene have been associated with colorectal cancer with defective mismatch repair. [provided by RefSeq, Jul 2008] (NCBI Entrez Gene Database, 8313)
Link: https://ncbi.nlm.nih.gov/gene/8313
